Organism: Homo sapiens
Source: Harmonizome dataset CMAP Signatures of Differentially Expressed Genes for Small Molecules
Set type: small molecule perturbation
Association: gene-small molecule associations by differential expression of gene following small molecule perturbation
Measurement: gene expression by microarray

Increased expression (99):
ACTA2, AKR1C1, ANKRA2, APC, ASTN2, ATOSB, BCL6, BEX4, BLNK, BTG2, CCNG2, CCNK, CDK20, CDKN1A, CEL, CEP164, CES2, CFLAR, CPT2, CRKL, CRY2, CUL7, CYFIP2, DDB2, DDIT4,
DGCR8, DGKA, DNAJB5, ELN, EXOC7, FAS, FBXO31, FDXR, FKBP1B, FMO5, GADD45A, GM2A, GPER1, GPR87, GRIK5, HIPK3, ITIH2, KCNMA1, KLF9, LGALS4, LIF, LIMK2, LTBP4, LY6D, MAP2,
MAP3K12, MDM2, MMP14, MST1, MTCP1, MUC3A, MXD4, MYL4, NFX1, NHLH2, NOL12, OGFR, PCDHB13, PIK3R3, PIP5K1A, PITPNM1, PNRC1, PROCR, RALGDS, RGS20, RND1, S100A8, SBNO1, SCAPER, SEMA3B,
SERPINB5, SERPINF1, SESN1, SH3TC1, SLC52A1, SP1, TAB1, TAPBP, TFPI, TIGAR, TM7SF3, TMEM40, TMEM53, TMEM63A, TNFRSF10C, TP53I3, TRIM3, TTLL3, UBE2H, XPC, YIPF4, ZFP37, ZMAT3, ZNF750

Decreased expression (100):
ARHGAP11A ASPM AURKB BRINP3 BUB1B CATSPERZ CCDC85C CCNA2 CCNB1 CDC20 CDCA3 CDK3 CDKN3 CENPE CENPF CEP55 CEP72 CHST7 DBF4 DEPDC1 DLGAP5 DSCAM DUSP2 DYSF E2F8
ERCC6L ESPL1 GAB2 GJA1 GPRIN2 GPSM2 GRTP1 H2AC11 H2BC11 H3C2 HJURP HMGB2 HMMR HNRNPA3P1 IFRD1 IFT140 ITPKB KANSL1L KIAA0319L KIF11 KIF14 KIF15 KIF18A KIF20A KIF20B
KIF23 KIF4A KLHL36 LHX6 LMNB1 MATK MKI67 MSI1 NCAPG NCAPH NDC80 NDE1 NEIL3 NEK2 NME5 PER3 PIMREG PLEKHO1 PLK1 PPP6R2 PRC1 PRELID3A PRR11 PSRC1 PTTG1
RACGAP1 RECQL4 RNF2 RPP25 SIX1 SPAG5 STIL SUN2 SYBU TACC3 TCHH TPK1 TPX2 TRABD TROAP TRPV1 TTK TUBA3C TUBA4B UBE2C UBE2S XK XRCC3 ZNF165 ZNF639

Gene set: etoposide-5027
